# CPC018 HT29 6H-sirolimus-10.0

Organism: Homo sapiens
Source: Enrichr library LINCS L1000 Chem Pert
Set type: genes differentially expressed after treatment with a drug or compound
Resource: https://clue.io/

Up-regulated or higher (48):
- CAPN9 (calpain 9)
- NAXD (NAD(P)HX dehydratase)
- ZRSR2 (zinc finger CCCH-type, RNA binding motif and serine/arginine rich 2)
- ABL1 (ABL proto-oncogene 1, non-receptor tyrosine kinase)
- CACYBP (calcyclin binding protein)
- ARHGAP19 (Rho GTPase activating protein 19)
- MAP2K2 (mitogen-activated protein kinase kinase 2)
- ZNF93 (zinc finger protein 93)
- CALD1 (caldesmon 1)
- DLGAP4 (DLG associated protein 4)
- IGF1R (insulin like growth factor 1 receptor)
- MELK (maternal embryonic leucine zipper kinase)
- ZNF787 (zinc finger protein 787)
- ZNF821 (zinc finger protein 821)
- DENR (density regulated re-initiation and release factor)
- BATF (basic leucine zipper ATF-like transcription factor)
- ABCA5 (ATP binding cassette subfamily A member 5)
- PTK2B (protein tyrosine kinase 2 beta)
- NCR3 (natural cytotoxicity triggering receptor 3)
- NOTCH1 (notch receptor 1)
- ARID4B (AT-rich interaction domain 4B)
- TP53BP1 (tumor protein p53 binding protein 1)
- DSG2 (desmoglein 2)
- NRSN2 (neurensin 2)
- NRTN (neurturin)
- ZNF83 (zinc finger protein 83)
- ZNRF4 (zinc and ring finger 4)
- ZNHIT3 (zinc finger HIT-type containing 3)
- IFNGR1 (interferon gamma receptor 1)
- CLPX (caseinolytic mitochondrial matrix peptidase chaperone subunit X)
- CRISP1 (cysteine rich secretory protein 1)
- CAPN10 (calpain 10)
- CBLL1 (Cbl proto-oncogene like 1)
- GPR12 (G protein-coupled receptor 12)
- GPD2 (glycerol-3-phosphate dehydrogenase 2)
- CA12 (carbonic anhydrase 12)
- IGHM (immunoglobulin heavy constant mu)
- CLEC4A (C-type lectin domain family 4 member A)
- MEIS3P1 (Meis homeobox 3 pseudogene 1)
- POU5F1P4 (POU class 5 homeobox 1 pseudogene 4)
- CASQ2 (calsequestrin 2)
- HSPA1L (heat shock protein family A (Hsp70) member 1 like)
- ARHGAP28 (Rho GTPase activating protein 28)
- GNB1 (G protein subunit beta 1)
- HSPH1 (heat shock protein family H (Hsp110) member 1)
- NBR1 (NBR1 autophagy cargo receptor)
- ACTL7A (actin like 7A)
- ALG12 (ALG12 alpha-1,6-mannosyltransferase)

Down-regulated or lower (16):
- FKBP4 (FKBP prolyl isomerase 4)
- P4HTM (prolyl 4-hydroxylase, transmembrane)
- DDX28 (DEAD-box helicase 28)
- INPP1 (inositol polyphosphate-1-phosphatase)
- GRM2 (glutamate metabotropic receptor 2)
- NPC1 (NPC intracellular cholesterol transporter 1)
- AKR1B1 (aldo-keto reductase family 1 member B)
- SH3BP5 (SH3 domain binding protein 5)
- AURKA (aurora kinase A)
- EED (embryonic ectoderm development)
- BAHCC1 (BAH domain and coiled-coil containing 1)
- PSMG1 (proteasome assembly chaperone 1)
- DDIT4 (DNA damage inducible transcript 4)
- NOS3 (nitric oxide synthase 3)
- RXYLT1 (ribitol xylosyltransferase 1)
- APBA2 (amyloid beta precursor protein binding family A member 2)
